Gene list: Hydralazine-280 mg/kg in Water-Rat-Heart-5d
Species: Rattus norvegicus
Database: Enrichr library DrugMatrix
Set type: genes differentially expressed in rat or human cells and tissues after a compound
Resource: https://ntp.niehs.nih.gov/drugmatrix/

Up-regulated or higher (274):
Abra, Acad8, Acp6, Acsl1, Acvrl1, Adam15, Adamts1, Adamtsl4, Adprhl1, Agl, Alpk3, Ankmy2, Anp32a, Anp32e, Ap2m1, Apoe, Araf, Arl1, Arl2bp, Arrdc2, Atf3, Atp1b1, Atp5mc2, Atp5mc3, Atp5pb,
Atp6ap2, Atp6v0e2, Atp6v1c1, Atp6v1f, Babam2, Baiap2, Bri3, Bsg, Btg2, Bzw1, C17h6orf62-ps1, C1h11orf58, C1qbp, C1qc, Ca14, Canx, Ccl5, Ccng1, Cd36, Cd63, Cdc42, Cdip1, Cebpd, Ciapin1, Cidea,
Cisd1, Clic4, Clic5, Clns1a, Clp1, Cltc, Clu, Cops4, Cops9, Copz2, Coq10a, Coq7, Cox10, Cox18, Cox5a, Crem, Csrp3, Ctla2a, Ctsd, Ctsf, Ctsl, Ctss, Dab2ip, Dcn, Ddc,
Ddit4l, Depp1, Dhrs7c, Dlat, Dmac1, Dot1l, Dsp, Echs1, Eef1b2, Egln1, Eif4ebp1, Eif4g2, Eif5, Emc10, Enc1, Ephx2, Exosc4, Fam107a, Fgf1, Fhl1, Fos, Fth1, Gadd45a, Gda, Gfpt2,
Glod5, Glul, Gpc1, Gpihbp1, Gpx3, Gsta2, Gstp1, Hbs1l, Herpud1, Hmgn3, Hnrnpa1, Hspb6, Hspb7, Id1, Idh3g, Igfbp3, Inha, Isyna1, Itgb1bp2, Itm2c, Ivd, Ivns1abp, Jade1, Jtb, Kansl2,
Kcna2, Khdc4, Klc1, Klf9, Kmt2b, Kmt5a, Lamp1, Lamtor1, Laptm4b, Ldha, Lmcd1, Lmod2, LOC100125365, Lypla2, Lyve1, Maf1, Mat2b, Mcrip2, Mdh1, Med20, Mfap5, Mims1, Mrpl15, Mrps24, Mrps5,
Msrb1, Mtor, Mylk3, Mypn, Nap1l4, Ndel1, Ndufa10l1, Ndufaf8, Ndufb11, Ndufs7, Nedd4, Nedd8, Nek7, Nfkb1, Npc2, Npm1, Nrbp1, Numb, Obscn, P2rx5, P4hb, Parm1, Pcmtd2, Pdk2, Pdk4,
Pdlim1, Pdlim3, Pdpk1, Penk, Per1, Pfkm, Pgam1, Phlda1, Pithd1, Pkig, Pkp2, Plekhb2, Pnpla2, Pola2, Pole4, Popdc2, Ppp1cc, Ppp2r1b, Prdx1, Prdx2, Prkag1, Prps1, Psma1, Psma6, Psmd11,
Psmd2, Psmd6, Psme1, Psmg1, Ptgr1, Pttg1ip, Rack1, Ramp2, Rapgef5, Rbpms, Rexo2, RGD1561181, RGD1564906, Rgs5, Rheb, Rhoa, Rpl10, Rps15, Rraga, RT1-Da, S100a1, S100a4, Scn7a, Sec31a, Selenop,
Serf2, Sert1, Sertad1, Sesn1, Sf3b2, Slc25a20, Slc25a3, Slc25a33, Slc2a4, Snx5, Spsb1, Sptbn1, Srsf5, Stat3, Stmp1, Dst, Sumo3, Tcp1, Thada, Timm17a, Tle5, Tmed10, Tmed2, Tmed7, Tmem256,
Tmem50a, Tmem65, Tnnt2, Tns1, Trim63, Trnt1, Tspan3, Ttn, Tubb4b, Txnip, Ube2b, Uqcc1, Use1, Usp2, Utp3, Vim, Vps25, Wbp2, Wipf3, Xirp1, Ybx3, Zdhhc4, Zfand6, Zfp36

Down-regulated or lower (325):
Macrod1 Kiaa1191 LOC100910973 Pdcd6 Slc25a4 Spop Ptgfrn Rps17 Nrep Hrc Hspa4 Sparc Smap2 Acta1 Mmp15 Hhatl Txlnb Apoo Qki C1qa Hcfc1r1 Psmc1 Mlip Acadm Pxmp2
Selenof Irf2bpl Stmn1 Mfn2 Rpl29 Irf7 Alas1 Rps6 Ndufb10 Myadm Pdia3 Churc1 Ndufa3 Nexn Trim35 Rangrf Cox8b Ppm1a Nfe2l2 Sgcb G0s2 Spink8 Krcc1 Amfr Nudt4
Pitrm1 Rsl1d1 Ndufb5 Hdip1 Wdr83os Wsb2 Clta Smad5 Ccnt2 Pgap6 Wdr1 Tsc22d4 Igfbp5 Dync1li2 Chordc1 Immt Tmem175 Os9 Dmac2 Tagln2 Ndufv2 Hk1 Ndufs2 Ran Eif4e
Rpl23 Timm23 Pln Ptpn11 Dnpep Ikzf5 Akt1 Esd Fam111a Ldhal1 Marcks Mrps30 Smpd1 Col6a1 Alkbh3 Col6a3 Ndufb7 Tmem204 Vdac3 Pacc1 Lrrfip2 Csde1 Ak3 Lamtor2 Osbpl9
Zfp36l1 Rpl32 Ehd2 Cops6 Acat1 Memo1 Uba2 Sdhd Akr1a1 Snw1 Mybpc3 Mrps35 Usf2 Mrps28 Nlgn2 Tsc22d1 Psme2 Trap1 Dynlt3 Prr13 Pabir1 Psmb3 Lgals1 Habp4 Nptn
Cs Ltbp4 Plcg1 Tmod3 Kcnj8 Casq1 Cox7a2l Bckdhb Fblim1 Plpp7 Lamb1 Atp5mf Scp2 Auh Atp2b1 Hspa8 Mrpl11 Nme2 Rps19 Tie1 Cd74 Aldh6a1 Hnrnpk Rcan2 Bag3
Tpt1 Timm10 Ppp1r3c Rps20 Rps11 Pxdn Prph Cavin1 Inpp5a Mtmr2 Pts Psmb4 Prkar1a Rbis Cox7b Hspe1 Hmga2 Dync1i2 Slc35f5 Plpp3 Mtus1 Zfp638 Hspa5 Rps10 Hmgn1
Id3 Rpsa Itga7 Fabp4 Fam162a Psma4 Decr1 Rabl6 Mgp Agrn Bzw2 Chchd3 Ppif Doc2g Cacna2d1 Ibsp Tgm2 Pcca Rrp7a Mxd4 Nfib Ehd4 Tm9sf2 Sparcl1 Acaa2
Rnf7 Col5a3 Cpt1b LOC690109 Pccb Tmem14c Sdcbp Psma5 Uqcrh Akap17a Tbc1d2b Tacr1 Sypl1 Tcf4 Nptxr Acads Chpt1 Tceal8 Cfap20 Kank1 Alas2 Tnni3 Sorbs1 Snrpb Fahd2a
Rsad2 Tomm20 Acta2 Pde4dip Ptp4a3 Mrpl42 Sh3bgr Cavin3 Crat Cav1 Mgat3 Uqcrc2 Acss2 Lama4 Gspt1 Polr2f Samm50 Mpc1 Ybx1 Mrps7 Atp5f1a Atp5f1d Rps8 Ckm Mrps23
Idh3a Phldb1 Mrpl41 Zc3h15-ps3 Morc3 Tnfsf12 Ldb3 Tppp3 Snn Eef2 Tpm1 Actr10 Col4a1 Myl3 Dyrk2 Shank3 Clic2 Rnf130 Adora3 Atp5mc1 Tbca Ypel3 Plec Arid2 Stard7
Bmal1 LOC685548 Ciao2b Hadh Hikeshi Cops2 Acot13 Fhl2 Gja1 Bag1 Adsl Hsbp1 Ugp2 Ankrd10 Rbbp7 Cxxc5 Pcbp1 Vegfa Khk Cfl1 Sod2 Ccdc141 Plxnd1 Ngdn Emc2
Raly Rxrg Hibadh Ppfibp1 Mrps14 Arf4 Btbd1 Nudt3 Klhl41 Btf3 Son Lix1l Cycs Pecr Tmem11 Tardbp Acadl Rbm18 Fam120a Atp5f1c Rab5if Pacsin2 Ube2r2 Ndufs6 Ywhah
